Organism: Mus musculus (genes given as human orthologs)
Source: Harmonizome dataset RummaGEO Gene Perturbation Signatures
Set type: gene perturbation
Association: gene-gene perturbation associations by differential expression of genes across RNA-seq samples from NCBI GEO
Measurement: gene expression by RNA-seq

Increased expression (10):
- RTP4 (receptor transporter protein 4)
- CASP8 (caspase 8)
- USP18 (ubiquitin specific peptidase 18)
- LPXN (leupaxin)
- CTSH (cathepsin H)
- XAF1 (XIAP associated factor 1)
- IRF7 (interferon regulatory factor 7)
- PLA2R1 (phospholipase A2 receptor 1)
- B2M (beta-2-microglobulin)
- RSAD2 (radical S-adenosyl methionine domain containing 2)

Decreased expression (12):
ZNF503 CRACD ADGRL1 FLG FSCN1 DDAH2 SCN1B TTYH3 PRRC2B ITGB4 SAMHD1 FGD5

Set: GSE41879_1_v_0_samhd1_mouse
wt macrophages (s1056 s1075) strain c57bl/6 age weeks sex female wild type peritoneal mouse vs ko macrophages (s1056 s1075) strain c57bl/6 age weeks sex female samhd1 peritoneal mouse (RummaGEO, )
Study: GSE41879
Link: https://rummageo.com/term-search?q=GSE41879
